Organism: Mus musculus
Source: Enrichr library Disease Perturbations from GEO
Set type: genes differentially expressed in disease samples or models against controls
Resource: http://www.ncbi.nlm.nih.gov/geo/

Up-regulated or higher (257):
Acaa2, Acadl, Acadm, Acot1, Acss1, Ahcyl1, Ankrd1, Ap4s1, Arf1, Art3, Atf4, Atg13, Atp5if1, Atp6v1e1, B2m, Bnip3, C4a, Cat, Ccn2, Cd63, Cebpd, Cfap68, Cfhr4, Chchd7, Cidea,
Cirbp, Clip1, Clk1, Cog6, Comt, Corin, Cox17, Cox6a2, Cox7a2, Cox7b, Cp, Cpt1a, Csde1, Cyp4b1, Dbi, Dcn, Ddit4, Decr1, Dhrs4, Dnaaf10, Dstn, Ech1, Echs1, Eci1, Eci2,
Eef2, Eif1, Eif3m, Eif4ebp1, Eng, Ephx2, Epn1, Etfa, Etfdh, Fabp3, Fabp4, Fbln2, Fbp2, Fkbp5, Flot1, Foxo3, Fth1, Fxyd1, Gabarapl1, Gbp2, Gbp3, Gbp7, Gfpt2, Gm10845, Gm14326,
Gm15772, Gm6570, Golga4, Gpam, Gpx3, Grcc10, Gsn, Gstk1, Gstm1, H1f2, H2-D1, H2-K1, H2-K2, H2-Q7, H2-T11-ps, H2-T13, H3f3b, Hadhb, Herpud1, Hint1, Hmox1, Hsd17b11, Hsd17b4, Hsdl2, Idh2,
Ifitm3, Iglc1, Igtp, Iigp1, Inmt, Irgm2, Klf9, Lgals4, Lipe, LOC100504882, Lpl, Lrg1, Lrrc58, Ly6a, Ly6c1, Maf1, Map1lc3b, MARC2, Med22, Mfge8, Mgp, Mgst1, Mgst3, Micos10, Mlycd,
Morf4l1, Mpp7, Mt1, Mt2, Myh7, Myl12a, Myom2, Myzap, Nampt, Ndrg2, Ndufa2, Ndufa7, Ndufb11, Ndufv1, Nek7, Nnt, Npm1, Nppa, Nppb, Nrap, Parm1, Pdcd5, Pdcl3, Pde4dip, Pdk4,
Perp, Pim3, Pkp4, Pla2g12a, Plin4, Plp2, Pnp, Pnpla2, Ppia, Ppp1cb, Psmb8, Psmd4, Ptgds, Ptp4a1, Ptp4a3, Ptprn, Pygb, Rab11b, Rabac1, Rack1, Rae1, Rbm3, Rbpms, Rdx, Rela,
Retreg1, Rgcc, Rhob, Rpl10, Rpl10a, Rpl13, Rpl21, Rpl23a, Rpl27a, Rpl27a-ps4, Rpl3, Rpl37, Rpl37a, Rpl41, Rpl5, Rpl7, Rpl8, Rplp0, Rplp1, Rps15a, Rps16-ps2, Rps17, Rps18-ps6, Rps19, Rps23,
Rps24, Rps26, Rps27a, Rps27rt, Rps28, Rps3, Rps3a1, Rps5, Rps6, Rtn4, S100a1, S100a6, Sar1a, Saraf, Cd36, Scx, Selenbp1, Sem1, Septin7, Serinc3, Serpina3g, Serpina3n, Serpinb6a, Serping1, Sesn1,
Sgce, Sgk1, Slc25a20, Slc25a4, Slc27a1, Slc3a2, Slc8a1, Snrpb, Sorbs1, Xdh, Sprr2j-ps, Srsf5, Sumo3, Tef, Tgtp1, Timp3, Tinagl1, Tnnc1, Tnnt2, Tomm7, Tuba1a, Tuba1c, Txnip, Ugdh, Uqcrb,
Uqcrh, Xirp1, Ybx1, Ybx3, Ypel3, Zbtb16, Zwint

Down-regulated or lower (343):
2310061I04Rik, Abhd16a, Acot13, Acta1, Acta2, Actb, Actc1, Actg1, Aifm1, Ak1, Akr7a5, Alad, Alas1, Aldoa, Anxa2, Anxa6, Apba3, Aqp1, Arf5, Arl2bp, Arpc2, Arpc3, Atox1, Atp1a2, Atp2a2,
Atp5c1-ps, Atp5f1a, Atp5f1e, Atp5po, Atp6v1g1, Bag3, BC004004, Bckdha, Calm1, Capns1, Ccnd1, Ccng1, Cct7, Cd59a, Cd93, Cdc34, Cdh13, Cdkn1c, Chchd10, Chchd3, Chd4, Chpt1, Ckm, Ckmt2, Clic4,
Cmbl, Coa3, Col15a1, Col1a1, Col4a1, Col4a2, Coq10a, Coq9, Cox5b, Cox6a1, Cox7a1, Cox7c, Cox8b, Cpt2, Cpxm2, Crip2, Cs, Csf1, Csnk1g2, Csrp3, Ctnnb1, Ctsb, Cyc1, Dag1, Dmpk,
Dnaja1, Dpt, Dsp, Dvl1, Dync1h1, Dynll1, Dynll2, Dynlt1a, Edf1, Eef1a2, Eid1, Eif1b, Eif4a2, Elob, Emp1, Eno3, Erdr1x, Fastk, Fdx1, Fhl2, Fkbp1a, Fkbp4, Fscn1, Ftl1-ps2, Gaa,
Gapdh, Gatd3a, Gcdh, Gja1, Glrx3, Gm10221, Gm4354, Gnai2, Gng5, Gpc1, Gpi1, Gsk3a, Gsto1, Gstp1, H2ac6, H2af-ps2, H3c14, H3f3a, Hba-a1, Hba-a2, Hbb-b2, Hdgf, Hdlbp, Higd2a, Hk2,
Hmgb3, Hnrnpa2b1, Hopx, Hrc, Hsp90aa1, Hsp90ab1, Hspa1a, Hspa1b, Hspa8, Hspb2, Hspb8, Hspd1, Hspe1, Hspg2, Hsph1, Ifngr2, Il10rb, Inpp4a, Inppl1, Isoc1, Itgb1, Bri3, Itpkb, Josd2, Jund,
Kdelr1, Kdg4, Kmt5a, Laptm4a, Ldb3, Ldha, Ldhb, Dld, Lgals1, Lims1, Lpin1, Lsm7, Ltap1, Ltbp4, Gck, Map7d1, Marchf6, Marcks, Mb, Mbnl1, Mdh2, Mid1ip1, Mlf1, Mpc2, Pfn2,
Mrpl12, Mrpl18, Mrpl28, Mrpl4, Mrpl45, Mrpl51, Msrb1, Myadm, Mybpc3, Myh6, Myh9, Myl1, Myl2, Myl3, Myl4, Myl7, Myom1, Ndufa11, Ndufa3, Ndufa5, Ndufa8, Ndufa9, Ndufab1, Ndufb10, Ndufb2,
Ndufb5, Ndufb6, Ndufb7, Ndufb8, Ndufb9, Ndufc1, Ndufs1, Ndufs2, Ndufs3, Ndufs5, Ndufs6, Ndufv2, Ndufv3, Nfix, Nisch, Nomo1, Nop10, Nrep, Nrp1, Nudt4, Nutf2, Oaz1-ps, Oaz2, Ogdh, Ogn,
Osbp, Oxct1, P4ha2, Pabpc1, Pabpc4, Pcbp1, Pcyox1, Pdha1, Pdhb, Pdrg1, Pea15a, Pfkl, Pfkm, Pgam2, Pgk1, Pgm2, Phyh, Pkm, Plekhb2, Pltp, Plxnd1, Pmpcb, Polr2l, Ppa1, Ppif,
Ppp2r5a, Pptc7, Prdx5, Prdx6, Prkaca, Prnp, Psma4, Psmc2, Psmd1, Ptges3, Ptma, Ptms, Pygm, Rab18, Rac1, Ran, Rangrf, Reep5, Rflnb, Rhoq, Rnasek, Rnf11, Rpl19, Rpl28, Rpl34,
Rpl36, Rpl6, Rps10, Rps11, Rps2, Rrad, Samm50, Scd1, Scgb1a1, Sdhc, Sdhd, Selenbp2, Serpinh1, Sh3bgr, Slc25a11, Slc25a39, Slc2a4, Slc4a3, Smpd1, Smyd1, Snrpd2, Snu13, Snx3, Sparc, Sparcl1,
Sprr1b, Srsf6, Ss18l2, Sspn, Stk40, Stmp1, Sucla2, Suclg1, Thrsp, Timm13, Timm23, Tle5, Tmem126a, Tmem160, Tmem70, Tmsb10, Tmsb4x, Tmx2, Tnni3, Tomm5, Tpi1, Tpm4, Tpp1, Trp53inp2, Tsc22d4,
Tuba1b, Tubb5, Twf2, Tyms-ps, Ubb, Ubc, Ube2l3, Uqcr11, Uqcrc1, Uqcrc2, Uqcrq, Vcp, Wdr1, Wnk1, Ywhag, Ywhaz, Zfand6, Znhit1

Gene list: Type 1 diabetes mellitus C0011854 mouse GSE4616 sample 363
Study: GSE4616
